Set: BRD-A12230535_Nutlin-3_HA1E_6.0_h_44.4_um
Species: Homo sapiens
Database: Harmonizome dataset LINCS L1000 CMAP Signatures of Differentially Expressed Genes for Small Molecules
Set type: small molecule perturbation
Association: gene-small molecule associations by differential expression of gene following small molecule perturbation
Measurement: gene expression by L1000 assay

Increased expression (75):
- PAX8 (paired box 8)
- TNFAIP6 (TNF alpha induced protein 6)
- EIF5 (eukaryotic translation initiation factor 5)
- FOSL1 (FOS like 1, AP-1 transcription factor subunit)
- NUPR1 (nuclear protein 1, transcriptional regulator)
- TSC22D3 (TSC22 domain family member 3)
- ARHGEF2 (Rho/Rac guanine nucleotide exchange factor 2)
- IL1A (interleukin 1 alpha)
- IARS1 (isoleucyl-tRNA synthetase 1)
- PHLDA1 (pleckstrin homology like domain family A member 1)
- TFPI2 (tissue factor pathway inhibitor 2)
- SLC3A2 (solute carrier family 3 member 2)
- LGR5 (leucine rich repeat containing G protein-coupled receptor 5)
- HMOX1 (heme oxygenase 1)
- CXCL10 (C-X-C motif chemokine ligand 10)
- DUSP6 (dual specificity phosphatase 6)
- NT5E (5'-nucleotidase ecto)
- CHAC1 (ChaC glutathione specific gamma-glutamylcyclotransferase 1)
- YARS1 (tyrosyl-tRNA synthetase 1)
- MTHFD2 (methylenetetrahydrofolate dehydrogenase (NADP+ dependent) 2, methenyltetrahydrofolate cyclohydrolase)
- PHLDA2 (pleckstrin homology like domain family A member 2)
- FCGBP (Fc gamma binding protein)
- HLA-DQA1 (major histocompatibility complex, class II, DQ alpha 1)
- CD74 (CD74 molecule)
- GDF15 (growth differentiation factor 15)
- GLRX (glutaredoxin)
- AZGP1 (alpha-2-glycoprotein 1, zinc-binding)
- HSPA6 (heat shock protein family A (Hsp70) member 6)
- HERPUD1 (homocysteine inducible ER protein with ubiquitin like domain 1)
- CHI3L1 (chitinase 3 like 1)
- AARS1 (alanyl-tRNA synthetase 1)
- PPARD (peroxisome proliferator activated receptor delta)
- STX1A (syntaxin 1A)
- ALOX5AP (arachidonate 5-lipoxygenase activating protein)
- SLC38A1 (solute carrier family 38 member 1)
- PSAT1 (phosphoserine aminotransferase 1)
- RCBTB2 (RCC1 and BTB domain containing protein 2)
- DDIT4 (DNA damage inducible transcript 4)
- PTGS1 (prostaglandin-endoperoxide synthase 1)
- CLEC5A (C-type lectin domain containing 5A)
- WARS1 (tryptophanyl-tRNA synthetase 1)
- GRB7 (growth factor receptor bound protein 7)
- 1060P11.3
- ALOX5 (arachidonate 5-lipoxygenase)
- TRIB3 (tribbles pseudokinase 3)
- DDIT3 (DNA damage inducible transcript 3)
- FBN2 (fibrillin 2)
- XBP1 (X-box binding protein 1)
- SQSTM1 (sequestosome 1)
- DUSP5 (dual specificity phosphatase 5)
- CDKN1A (cyclin dependent kinase inhibitor 1A)
- PMAIP1 (phorbol-12-myristate-13-acetate-induced protein 1)
- G0S2 (G0/G1 switch 2)
- VEGFA (vascular endothelial growth factor A)
- SCNN1A (sodium channel epithelial 1 subunit alpha)
- GTPBP2 (GTP binding protein 2)
- SARS1 (seryl-tRNA synthetase 1)
- HBEGF (heparin binding EGF like growth factor)
- PHGDH (phosphoglycerate dehydrogenase)
- FTH1 (ferritin heavy chain 1)
- EPAS1 (endothelial PAS domain protein 1)
- PLAU (plasminogen activator, urokinase)
- SLC7A11 (solute carrier family 7 member 11)
- PLVAP (plasmalemma vesicle associated protein)
- CDK14 (cyclin dependent kinase 14)
- ASNS (asparagine synthetase (glutamine-hydrolyzing))
- CEBPB (CCAAT enhancer binding protein beta)
- CTH (cystathionine gamma-lyase)
- SEL1L3 (SEL1L family member 3)
- SOX9 (SRY-box transcription factor 9)
- STC2 (stanniocalcin 2)
- ESR1 (estrogen receptor 1)
- CARS1 (cysteinyl-tRNA synthetase 1)
- MYC (MYC proto-oncogene, bHLH transcription factor)
- SLC7A5 (solute carrier family 7 member 5)

Decreased expression (43):
FZD7, SKP1, RAB11FIP1, MBNL1, SEPTIN11, GADD45B, HOXA10, ZNF185, HSPA8, TUBB2A, LBH, GOLGA8A, MAP2K6, SPRR1A, OSBPL8, ZBTB18, TGFBR2, QPRT, ECI2, MAGED1, ATP2B4, EGF, GSTM3, TMX4, HOXA5,
FABP5, HACD2, CYFIP2, ENDOD1, TMEM14A, ASCL1, TBC1D4, CBR3, DCK, TFPI, HSPB8, CD59, HOXC6, CNN1, CDC42, ESD, ABHD2, ADI1
